CSNK2A2 knockdown 96h MCF7
Homo sapiens, Enrichr library L1000 Kinase and GPCR Perturbations

Set type: genes differentially expressed after knockdown, knockout, mutation or overexpression of the named gene
Resource: https://clue.io/

Up-regulated or higher (300):
AZGP1P1, ASMTL-AS1, LAS1L, BTG4, SLC66A1, NEUROG3, PDHA2, GPR173, ADAMTS20, RPS16, MOS, TAS2R7, POFUT2, NCR1, KIR2DL3, ZNF550, RCVRN, PSMF1, NOX3, MORC2, FBXO24, RPLP2, AVPR1A, RAVER2, OPN1SW,
MGAT3, DLGAP2, VHL, CAPN10, OR7A10, PLA2G2F, SLC4A10, APBA3, LAP3, INSL6, PDYN, LCOR, TIGD6, ZNF692, POU3F3, BIN3-IT1, THRB, OR1F2P, SCARB1, FOXB1, CCAR2, R3HDM1, EEF1AKMT2, KIR3DL1, PRPS1L1,
ZNF335, MACF1, TFPT, TRPC2, MTNR1B, PHF7, GHSR, PDE6C, HAND1, RPL11, PROZ, FAM182A, CMA1, CA5B, TBKBP1, KIR2DL1, PRDM9, TACR1, RPS28, DENND6B, CFAP410, RPL12, TSPY1, KIR2DS4, HR44,
OR10H2, BTK, A4GNT, RAN, ALX3, OR10C1, TGFB2, MROH7, KLHL35, TNP2, OR2F1, TPSD1, VENTXP1, ANKRD36BP2, FLJ11292, RPL28, OR12D3, NBR2, BAIAP3, PMCHL1, ARPIN, EML2, ZNF749, TPT1, IZUMO4,
HCRT, ELL, ERCC3, LILRA5, ERAP2, QPCTL, LOC100130741, NPPC, FOXD3, CHRNG, SPATA31F2P, H2AC13, FLJ13224, APC2, CEP250, AFF2, FBXW10B, PCDH11Y, SPAM1, POU4F3, B4GALT1, AANAT, PSG11, GRK4, CFAP46,
H3C11, PRDM5, ADRB1, SMG7-AS1, RPL3, EEF1A2, KIR3DS1, MED12, HOXB8, KLK15, ZNF549, POU6F2, NOP14, MTMR8, SEC14L3, NUP214, GTPBP1, IL25, SOX14, CCL13, IGHV5-78, CCDC93, TTTY2, TLL2, HECW1,
VDAC1, SLC2A4, CHRNB4, CNTN2, HRH4, OR2B2, ADAM3A, RPGR, URI1, TBC1D22A, PDHA1, OR1G1, OCM2, ARHGAP26, RPS20, USP22, YTHDF3, MYO15A, ANKS1B, KLRC4, ZPR1P1, KRTAP1-3, PTK2B, MBD1, TMEM134,
SOX30, PCNX2, SNTG2, OR2H1, DUX4L8, MAP2K7, ZNF710, NAT9, CFAP68, ANKMY1, NPVF, NPHP4, PNPLA3, LHCGR, LBX1, SMAD9, ZNF224, SLC25A6, CCDC87, IFT57, DNAI2, GPR75, PARVB, CEBPB, GABRR2,
SPMAP2, LOC100130354, DNAAF8, SOX1, ESS2, RAD21L1, FGF16, FCGR1A, ALDOA, BRD9, MICOS10P1, ANXA2P1, RBMXL2, VPS53, CLN8, PAX5, IL18BP, SHCBP1L, ZNF287, URB1, H4C7, BPNT1, CACNA1G, RARS2, KERA,
TTC22, TNPO2, CRYBA4, PPFIA2, PAPOLB, NR5A1, H6PD, H1-5, JAK3, LPAL2, ADRA1A, NR2E3, ADAM18, ZER1, CTAGE11P, CNOT4, FETUB, SIRT4, EEF1G, SMCP, GLRA1, ADRB3, TLX2, TEP1, HOXD12,
SLC25A30, ACOXL, SEMA3D, PNLIPRP1, CEP290, RFX3, H2AC15, RPS6, CDY1, MED22, DNASE1, LINC00588, CDC50A, HNRNPA1, ZNF440, LOC100093698, MIP, SHOX, OR2J2, NOVA2, TIMM22, ABCB11, TAAR5, IRS4, KIAA1614,
CHRNB3, MKRN7P, PPIAL4A, ITGB1, EFCC1, HCG9, PDCD11, FSCN2, ZNF324, CLCA3P, ASB1, HTR1A, INE1, TNN, KRT19P2, GP6, LZTR1, NOP14-AS1, CDK20, FOXP3, AOC2, CEP164, ERC2-IT1, DIDO1, DKKL1

Down-regulated or lower (300):
ABCG4, ABI2, ACE, ADCY10, ADGRG3, ADPRH, AGK, AKAP3, AMELY, AMZ2, ANO2, AOC4P, AP2M1, ARFRP1, ARHGAP11A, ARHGAP33, ARMC7, ARR3, ARSB, ATAD5, ATF7, BAG3, BAG4, BRD7P3, BRF1,
C14ORF56, CACNA2D1, CADPS, CANX, CASKIN2, CCDC57, CCDC82, CD5, CDC25C, CDC5L, CDH22, CEMP1, CENPI, CENPN, CENPO, CEP70, CEP97, CGGBP1, CHAF1B, CHMP1A, CHST8, CNPY4, COA1, COG7, COMMD4,
COQ7, CPLX2, CRABP2, CREG1, CTCF, CTSD, CWF19L1, CXCR3, CYB561, CYB5B, CYC1, DCAF15, DCLK2, DDO, DDX19A, DDX28, DDX49, DENND2D, DIO1, DIO3, DMC1, DOCK4, DUS4L, DYRK1A, EEF2,
EFR3B, EIF1B, EIF2D, EMSY, ESD, ETV3, FAM120C, FANCC, FES, FGD1, FH, FOXC2, FOXE3, GABRG2, GCFC2, GEMIN2, GGA2, GGA3, GIN1, GINS3, GIPR, GJB1, GLE1, GLI1, GNB1,
GP5, GRM1, GRN, GRTP1, GSTK1, HADHA, HAP1, HERC4, HJURP, HMGB1, HMGN2, HNRNPC, HNRNPD, HNRNPH3, HOXD13, IGH, IKZF4, IL27RA, INS, ITGAE, KCNA4, KCNAB3, KCNC3, KCNC4, KIF23,
KIT, KPNA1, KRT19, KRT81, KYAT1, LEMD3, LFNG, LIM2, LMTK2, LOC100131510, LOC440434, LOC730227, LOC80054, LRAT, LSR, MAGIX, MAP3K9, MAPK1IP1L, MAPKAPK2, MARCHF7, MBNL1, MBOAT7, MINAR1, MOCS3, MON2,
MRPS7, MSH2, MSH6, MST1L, MTCL2, MTNAP1, MTNR1A, MUTYH, MYOG, NCAPH2, NCOA3, NEDD4, NFKBIA, NFX1, NIPSNAP1, NIT1, NLRX1, NOS1, NPAT, NSD3, NSL1, NSMCE4A, NUDT7, NUP160, NUP62CL,
NUP85, NUS1P3, NYX, OBSCN, OPRM1, OR12D2, OR1F1, OR3A2, OR7C2, ORC5, OSGEPL1, P2RY1, PADI4, PAK4, PALB2, PCDHGA1, PCIF1, PCNX1, PCYT1A, PDE6A, PDPR, PHF3, PHLDB1, PHYHIP, PIK3CB,
PIK3R4, PLAA, PMPCA, PMS2P2, POLG, POLR2C, POM121, POU3F1, POU6F1, PPP1R2, PPP4R3A, PRDM1, PRKAA2, PRO2964, PSMD9, PVT1, RAB14, RARG, RASSF7, RECQL4, RFXAP, RGS6, RGSL1, RIN1, RIN3,
RNF31, RPA2, RPL23AP53, RPL24, RPL36AL, RPS3A, RTEL1, S100A13, S1PR2, SAP30BP, SCN2B, SENP2, SHMT1, SIRT3, SIVA1, SIX5, SLC22A13, SLC25A13, SLC25A40, SLC2A11, SLC33A1, SLC35C1, SLC35F6, SLC49A3, SLC5A7,
SMC2, SNAP91, SP1, SPR, STMN2, SYNGR1, TAB2, TAF6L, TBC1D22B, TBX2, TBX6, TDRKH, TEDC2, TEX10, THAP11, TIPARP, TMC7, TMEM115, TMEM121, TMEM156, TMEM214, TMLHE, TRAPPC9, TUBA1C, TUT4,
TYRO3, UBE3A, USP10, USP49, VENTX, VN1R1, VPS33B, WASHC5, WDHD1, WDR76, WDR77, WNT16, WTAP, XBP1, YIF1B, YY1, ZBTB7B, ZC3H7B, ZFP64, ZFPL1, ZIC4, ZNF174, ZNF197, ZNF221, ZNF286A
